Organism: Homo sapiens
Source: Harmonizome dataset Tahoe Therapeutics Tahoe 100M Perturbation Atlas
Set type: drug perturbation
Association: gene-drug perturbation associations by differential expression of gene following drug perturbation
Measurement: gene expression by RNA-seq

Increased expression (100):
SLC12A2 FAT1 GMDS PTPRK LMO7 MBNL1 SPTBN1 EXT1 CEMIP2 MED13 PDLIM5 ZSWIM6 EPS8 SMYD3 PARD3B CEMIP PTEN FHIT GPHN CADPS ECT2 LRBA PPP3CA POF1B NEBL
KDM4C ASPH AFF1 GAREM1 AGAP1 VCL FNDC3B RAPGEF2 SLC38A2 AKAP13 NALF1 ATXN1 SLCO1B3 PDZD8 ANKRD17 EPB41L2 MBNL2 USP9X LGR4 HIVEP2 ARHGEF12 CDC42BPA NRXN3 LPP USP34
ROCK2 PELI1 MGAT5 GSK3B SPTAN1 SLCO1B3-SLCO1B7 PTPRG ERBIN TRIM2 CLCN3 FBXW7 VMP1 ITGA6 ARHGAP21 TMTC2 TNFRSF21 ATP2B1 NEDD4L TRPS1 INTS6 MBD5 SERINC5 SFPQ DYRK1A MLLT3
ARHGAP26 GLS2 NFAT5 SIK3 SIPA1L2 PRELID2 PRG2 ARL15 ZNF644 TIPARP CCSER1 ARHGAP32 DSPP ITPR2 EXOC4 SYNE2 AHR AEBP2 TBC1D5 MYO1E PHLPP1 SLC7A11 CRIM1 VTI1A PSME4

Decreased expression (100):
- PTMA (prothymosin alpha)
- TMSB10 (thymosin beta 10)
- TPT1 (tumor protein, translationally-controlled 1)
- GAPDH (glyceraldehyde-3-phosphate dehydrogenase)
- RPS6 (ribosomal protein S6)
- ATP1B1 (ATPase Na+/K+ transporting subunit beta 1)
- RPL35A (ribosomal protein L35a)
- RPS8 (ribosomal protein S8)
- RPS19 (ribosomal protein S19)
- RPS12 (ribosomal protein S12)
- S100A6 (S100 calcium binding protein A6)
- RPLP1 (ribosomal protein lateral stalk subunit P1)
- FTL (ferritin light chain)
- RPL34 (ribosomal protein L34)
- RPL9 (ribosomal protein L9)
- ACTG1 (actin gamma 1)
- RPLP2 (ribosomal protein lateral stalk subunit P2)
- RPS3 (ribosomal protein S3)
- RPL12 (ribosomal protein L12)
- RPL23 (ribosomal protein L23)
- KRT18 (keratin 18)
- RPL26 (ribosomal protein L26)
- RPL37A (ribosomal protein L37a)
- NDRG1 (N-myc downstream regulated 1)
- MT2A (metallothionein 2A)
- RPL36 (ribosomal protein L36)
- RPL31 (ribosomal protein L31)
- ANXA2 (annexin A2)
- B2M (beta-2-microglobulin)
- RPS27A (ribosomal protein S27a)
- RPS24 (ribosomal protein S24)
- S100A9 (S100 calcium binding protein A9)
- RPS13 (ribosomal protein S13)
- ONECUT3 (one cut homeobox 3)
- RPLP0 (ribosomal protein lateral stalk subunit P0)
- RPL11 (ribosomal protein L11)
- RPL19 (ribosomal protein L19)
- NPSR1 (neuropeptide S receptor 1)
- RPL7A (ribosomal protein L7a)
- TPM4 (tropomyosin 4)
- RPS21 (ribosomal protein S21)
- RPS25 (ribosomal protein S25)
- RPS29 (ribosomal protein S29)
- RPL37 (ribosomal protein L37)
- RPS14 (ribosomal protein S14)
- RPL18 (ribosomal protein L18)
- RPL5 (ribosomal protein L5)
- TFF1 (trefoil factor 1)
- RPS23 (ribosomal protein S23)
- RPL8 (ribosomal protein L8)
- RPS27 (ribosomal protein S27)
- EPCAM (epithelial cell adhesion molecule)
- TFF3 (trefoil factor 3)
- S100A10 (S100 calcium binding protein A10)
- FLNB (filamin B)
- HSP90B1 (heat shock protein 90 beta family member 1)
- EIF1 (eukaryotic translation initiation factor 1)
- KRT19 (keratin 19)
- IER3 (immediate early response 3)
- RPS17 (ribosomal protein S17)
- RPL32 (ribosomal protein L32)
- UQCRB (ubiquinol-cytochrome c reductase binding protein)
- RPL17-C18orf32 (RPL17-C18orf32 readthrough)
- CEACAM5 (CEA cell adhesion molecule 5)
- TNS4 (tensin 4)
- RPL36A (ribosomal protein L36a)
- SERPINB1 (serpin family B member 1)
- RPL7 (ribosomal protein L7)
- S100P (S100 calcium binding protein P)
- MYL12B (myosin light chain 12B)
- RPL30 (ribosomal protein L30)
- ENO1 (enolase 1)
- RPS16 (ribosomal protein S16)
- HSPA5 (heat shock protein family A (Hsp70) member 5)
- PLAUR (plasminogen activator, urokinase receptor)
- MUC5AC (mucin 5AC, oligomeric mucus/gel-forming)
- SOX4 (SRY-box transcription factor 4)
- RPL27A (ribosomal protein L27a)
- RPL38 (ribosomal protein L38)
- RPL13A (ribosomal protein L13a)
- AREG (amphiregulin)
- PGK1 (phosphoglycerate kinase 1)
- KLK10 (kallikrein related peptidase 10)
- ITGB4 (integrin subunit beta 4)
- LMNA (lamin A/C)
- RACK1 (receptor for activated C kinase 1)
- FERMT1 (FERM domain containing kindlin 1)
- MUC6 (mucin 6, oligomeric mucus/gel-forming (gene/pseudogene))
- HMGA1 (high mobility group AT-hook 1)
- RPS2 (ribosomal protein S2)
- MYL12A (myosin light chain 12A)
- ZFP36L2 (ZFP36 like 2 zinc finger CCCH-type)
- TPI1 (triosephosphate isomerase 1)
- RPS11 (ribosomal protein S11)
- RPL10A (ribosomal protein L10a)
- RPS10 (ribosomal protein S10)
- RPL15 (ribosomal protein L15)
- RPS5 (ribosomal protein S5)
- COX4I1 (cytochrome c oxidase subunit 4I1)
- ACTN4 (actinin alpha 4)

Set: Busulfan_LS 180
Busulfan perturbation in LS 180 cell line (Tahoe Therapeutics)
